Silenced gene: ZNF615
Species: Homo sapiens
Database: CM4AI KOLF21J CRISPRi Gene Perturbation Atlas, Harmonizome

Up-regulated genes (248):
LGALS9, CD164L2, RASL10A, SDS, SCRT2, TRIM50, CIMIP4, GALR3, C16orf54, CYP26A1, PRRC1, THY1, RS1, SPAG8, ZNF703, SIGLEC15, ADGRE3, FAM120B, ACTR3C, COX8C, GPR62, GATA3, TFCP2L1, LHX5, GOLGA6L7,
DPRX, CDH8, PTP4A1, NR1H4, MAP3K19, SLC6A2, MUC5B, SERPINB5, PRDX3, LST1, SLAMF8, CYS1, MB, ZNF436, SREK1, SIX2, SPSB3, HES4, RBM44, SMOC2, TIMD4, NSUN6, SDSL, ANKRD2, SPOCK2,
COX6B2, LIPN, SLC6A18, KLHDC1, MMP3, CFAP47, EPHA10, POLR3D, NFE2, DYNLRB2, IL1R1, TCAIM, BRD10, BHLHE40, GRM2, CBFA2T3, ZNF503, MPL, CD19, SLC26A4, NPIPB8, PHAX, BLNK, WNT10B, CASQ1,
ARHGAP20, TMEM52B, CALCA, TMEM200A, CORIN, SPDYE2B, H3C14, MYO1A, TPTE, MBOAT2, ALOX15, IZUMO3, POLB, METTL26, AKR1A1, SOCS2, CD163, CD81, OR9A4, FRG2C, RAB4A, ZIC4, C10orf105, FAM3D, GAL3ST2,
TMC3, TMEM100, SLC41A3, EGR2, PALMD, KRT15, C19orf47, SLC7A13, YJU2B, ERVFRD-1, TPH1, PANX3, NEU4, ABCC3, RAB3C, BLOC1S3, SOX1, CLEC4G, HCST, SPACA3, SLC36A2, LRRC55, OPRM1, CARD9, KIF4B,
BTNL2, TAX1BP3, OVCH1, CALY, SKOR1, SLC6A17, CARNS1, ATP23, P2RX2, SERPINB8, RASAL3, SPATA22, RGPD1, POPDC2, IMPG2, AFP, CRACR2A, TLR6, UPK3A, DLL4, C3orf22, GOLGA8O, FADS6, SLC11A1, FSTL3,
CYP2C9, FIBIN, PDE6C, KLHL34, BDKRB2, IGHMBP2, PSD2, SAA4, UBE2Q2, KLRC1, CFAP65, BOK, MCIDAS, MAGEB3, XIRP2, ADORA2A, GMNC, TRAPPC4, APOA5, FBXO32, STK31, FAM180A, C1orf162, S100A1, MPIG6B,
TARM1, CLEC3A, TEX26, CXCR5, GPR26, HAPSTR2, C21orf140, MS4A4E, ERFE, KCNV1, PARP3, FABP12, MESP1, PDE7B, ANKRD62, KLHL41, TCHH, SPATA32, C2orf72, DAO, GCOM1, SSTR5, AZIN2, LY86, SLC25A2,
TPPP3, MRFAP1, ABCD2, ANKRD30BL, FNDC8, FAM177B, TIGIT, NFATC2, VXN, RGR, RAB19, SEZ6L2, SGCG, CTAG1A, CTSS, AKNAD1, CLDN5, LNX1, CDCP2, PLET1, PGA5, PCDHGA3, KCNRG, NMNAT2, MS4A13,
SLC38A8, NRSN1, TMEM132D, CLEC12A, ZNF804B, OR2A7, FOSB, TESPA1, LOC114841035, FERMT1, TNFRSF6B, DEGS2, OR8D4, GPR155, PTPN5, LY6L, PBOV1, MMP10, KCNK9, LAMA1, SMIM35, ZDHHC1, AMER2
